Organism: Homo sapiens
Source: Enrichr library LINCS L1000 Chem Pert
Set type: genes differentially expressed after treatment with a drug or compound
Resource: https://clue.io/

Up-regulated or higher (67):
AAGAB, ABCA4, ABHD2, ADCY2, ALDOB, AMZ2, ANKRD12, AP3S2, APOE, ARID1A, ATP1A1, AURKA, C2orf68, C5, CASKIN2, CCKAR, CCL19, CCL5, CCND1, CD81, CDC25B, CDHR1, CDV3, CEP97, CLDN7,
CLN3, COL1A1, CRBN, CREB1, CRYGA, CYLD, DCUN1D4, DEPDC1, DICER1, DSG2, DYNC1LI1, EHMT1, EP300, ERLIN1, ESR1, FH, FN1, GLO1, H4C4, HADHB, HLF, HLTF, HOXD9, HSP90B1, HSPH1,
IGHM, KANSL1L, LINC00115, MELK, NUBP2, PDHX, PHGDH, PHKB, PMVK, POLD4, PTK2B, RAP2A, RASA1, S100A13, SMNDC1, WASHC3, ZNF586

Down-regulated or lower (33):
ZNF821, ID3, NRXN2, ZNHIT6, ZSCAN12, COX7A2, MARS1, ZNF79, BAD, IMPDH1, ZNF783, ADCY9, PTPRF, HAVCR1, PRR14, BNIP3, ZNHIT2, PPFIBP2, ZNHIT3, NRP1, OR2W1, KCNJ16, IFT81, DTNA, HUNK,
COX7B, ADCK2, ID4, HUS1, ZNF83, ZYX, ZNF787, SLC25A16

Gene set: CPC003 PC3 6H-ssr 69071-10.0
